CRCGN017_MCF10A.WT.HP_24H:N10
Homo sapiens, Harmonizome dataset Carcinogenome Chemical Perturbation Carcinogenicity Signatures

griseofulvin 100.55 um perturbation at 24 h in MCF10A.WT.HP (Carcinogenome)

Set type: small molecule perturbation
Association: gene-small molecule perturbation associations by differential expression of gene following small molecule perturbation
Measurement: gene expression by L1000 assay

Increased expression (371):
MSRA, H2BC12, ABCC5, WIF1, PTGS2, CXCL2, PTPN1, MAMLD1, H2BC9, H1-2, CDPF1, NOTCH1, DHRS2, CEMIP2, RALA, H2BC4, RGS2, H2BC5, OXSR1, MAST2, SLC18A2, H2BC21, JUN, RELB, SH3BP5,
H2AC6, TBPL1, CADM1, BAMBI, DENND5B, MAPKBP1, H2AC19, GNA15, TBL1Y, STX4, SMURF2, TERF2IP, FAT1, FCHO1, CTSE, TPST2, H2AC7, TERT, UBQLN2, PRKCQ, ZNF667, GSDMB, S100A4, KLRC3, PLA2G7,
ZC2HC1A, GRIA3, EIF2B3, UGDH, MS4A12, OR2B6, DCAF13, DLX5, MACO1, RAPGEF3, KLRF1, VASP, EDN3, SLC28A2, H2BC3, CERT1, ASXL3, CLDN8, DNAJB14, DOCK3, USP9Y, CPQ, FGFR4, VENTX, KCND2,
TXNL4B, ZNF124, SLC2A4, ZNF155, MOK, PAX8, APOBR, GHR, PTGDR, CNKSR3, PPT1, VCPIP1, CRYBA2, PPP1R9A, ZFY, KCNAB1, CAMK1D, RCBTB2, AQP8, CPSF4, SLC26A4, SERGEF, CRYBA4, RASAL2, PNMA8A,
B3GALT5, PRKCE, PYY, BSDC1, CDH11, TRAPPC6A, HPGDS, INPP5J, RASA2, LPAR6, PARM1, NSDHL, PID1, FCGBP, AMMECR1, AGL, NECAP1, CEACAM7, AP1G1, ADGRG3, SLC2A6, ARHGEF2, TAS2R1, KLHDC8A, ATG4A,
ANKS1B, RASL11B, MON1B, CPLX2, CLEC5A, ZBTB7C, MS4A2, NKAIN1, MMP7, PPP1R16B, GLRX, PDE12, CXCL3, ANTKMT, PLA2G15, TSHZ2, H2BC17, IRGQ, CSPP1, MYBL1, STIMATE, HIGD1B, RTCA, CAPN9, EFCC1,
RAI14, GRK3, GABRG3, ITGAM, DGKE, ZFP2, DCSTAMP, ZNF804A, ZNF362, IFNW1, IL18RAP, CRYGB, ZW10, TIMM22, ARHGAP25, BICD1, PLA2G1B, TMOD2, PTPN4, CA4, ENC1, TM9SF3, ATF3, SLCO3A1, FAM131B,
EDNRA, RAB27B, MFHAS1, NPRL2, GP6, SUPV3L1, CA7, PHACTR1, TM6SF1, LOC100652777, SPIN2A, EMC3, HBEGF, TRIM49D2, TRIM36, KLRC1, MMAB, SYN3, HSD11B2, TAF13, PRDM9, ANO2, TDP2, EIF5A2, AKAP5,
SRFBP1, CORO2B, EIF1AY, PHEX, IPO13, FSCN2, RASL10A, RAP1GAP, ENTREP2, ZNF493, SLC6A12, GK2, CD177, IGFBP3, CSRNP3, DRD1, TAS2R4, PDXDC1, TPSAB1, IL2, EXO5, AIPL1, PRH1-TAS2R14, OR7A10, PTGDR2,
CNNM4, ADAMTS12, MBTD1, LINC02854, NEUROD1, STK10, CD22, A2M, SLC25A30, TEX12, IFT54, IL10RA, DOCK5, SNTG1, LRRTM2, CD160, TMCO1, PPP2R5E, KATNIP, C2CD2, CYP2C18, IL3, ZNF835, ARPC2, PRDM10,
PLPPR1, FGR, PKD2L2, XIAP, SCARF1, ARL15, BCL2A1, TP53I3, FGF20, TSPAN2, ZNF442, FEZF2, ZNF764, CTAGE1, COL4A5, PDLIM1, TEX14, SH2B3, OLR1, PGAP3, RHD, SLC4A5, GABRP, ZNF471, IFIT2,
MAST3, STARD8, AQP9, SERPINI1, IAPP, KIAA0408, CELA2B, IL1R1, CLCA4, PTGER2, ETHE1, TRPC6, RNF19B, ALAS1, FCER1G, ZNF682, FRMPD4, GRB7, ZNF235, ZNF10, TAAR2, H3C7, ARHGAP22, DAZL, AP4E1,
IFNA16, SEPTIN4, CPNE2, ELMO1, RASGRP3, OPRK1, CNKSR2, GPRIN2, TRHDE, JPH3, ARHGAP6, EPHB1, TIMP2, MT1G, NHERF2, ARL4C, PTPRD, B3GALT1, ZNF34, ANKRD44, SDC2, SP4, CHD6, SCTR, ADGRE2,
IFNA5, SUSD4, PDE8B, ZNF780B, SLC10A3, OR7C1, H2BC14, SPICE1, MAPK10, ZNF254, DOCK4, PEG10, GAL3ST4, PCDHB8, PGM5, IL10, TPO, KCNH1, UCP1, BCO1, KLHL18, USP29, DGKI, SIPA1L3, BTC,
FGF22, VGLL1, PLEKHA2, ZBED2, CASS4, KLRB1, DGKB, ETV3, CPA2, DIPK1A, GJA9, CIAO3, BMP8A, TAF7L, UTP18, ADRA1B, RXRG, KIR3DL1, SLC7A4, DPP6, OSTM1

Decreased expression (195):
UBE2C, CDK1, TOP2A, TXNDC9, ADI1, GALE, PSRC1, BAG3, ETFB, CD81, UQCR10, EZH2, CCNB2, NT5DC2, AURKB, IARS2, CCNA2, NIPSNAP1, CARMIL1, CDC25B, HMMR, ZDHHC6, MRPL12, ASF1B, MRPS16,
CDK4, HADH, NUSAP1, PGM1, TP53, COG4, ASPM, CDC20, RPS6KA1, OXA1L, RPA3, MELK, SMC1A, KIF11, POLE2, DLGAP5, TTK, TES, CETN3, CBR3, PLK1, RMI1, CENPA, HOXA5, NNT,
SUV39H1, ABCF3, RUVBL1, NUP85, STMN1, CDCA4, AKT1, CIRBP, CKAP2, NCAPG2, SPAG7, TPX2, SLC37A4, MSRB1, KIF14, BOLA1, RACGAP1, HJURP, NFKBIA, NLRP4, MKI67, MLLT11, COX5B, GAA, PCBD1,
KIF20A, NMI, AKR7A2, PHGDH, MAD2L1, TACC3, BIRC5, SLC29A2, DDIT4, FANCI, PUM2, ALDOC, TPD52L1, BLM, MZT2B, HAUS4, MRPL23, CCNF, HACD3, INTS3, KIF15, CDK6, ZBED5, SEPTIN6, TROAP,
KRCC1, SPDL1, FPGS, SEMA4D, CDCA3, CEP55, ATRAID, TFDP1, VRK1, TIMM9, PPIE, PAXIP1, FBXO5, NEIL3, LOC112694756, MRPS2, IMMT, KIF18A, UBA1, BAHCC1, TRMT5, FIS1, CHEK2, PCNA, LYRM1,
CDT1, EAPP, HSPA1A, ENO1, AARS1, TRIM28, ADNP, ATP5F1D, PPA2, GYS1, NCAPH, SNX17, CLTA, GRB14, UNC50, ACOD1, TSKU, POLE, SCYL3, TRAPPC12, EP400, CRYL1, TBC1D16, TMED10, IGFLR1,
VAMP5, NUP43, SHMT1, FKBP3, WASHC4, EML4, LSM8, MAGED1, LACTB2, EXOC1, DDB2, DOCK1, PSMG2, MID1IP1, DCLRE1A, SGSH, PTBP1, PRC1, ECH1, MTA1, ST6GALNAC2, SETD1B, LBR, AMDHD2, FAM168B,
VPS26A, CRTAP, SIAH2, CCT7, ANAPC1, FADD, PCCB, NUDT1, PSME1, AIMP2, TSC22D4, KIF4A, HMGB2, PCYOX1L, SPC25, DARS1, TIA1, HNRNPF, PHKA1, GPSM2
